Set: BRD-K41008930
Species: Homo sapiens
Database: Harmonizome dataset LINCS L1000 CMAP Chemical Perturbation Consensus Signatures
Set type: small molecule perturbation
Association: gene-small molecule associations by differential expression of gene following small molecule perturbation
Measurement: gene expression by L1000 assay

Increased expression (76):
PLSCR1, CD5L, NAT2, KLRB1, NLGN4Y, IFITM1, CD8A, TARBP1, NFKB2, ITK, PRKCH, CYP2C9, IL1RAPL2, KLRD1, LAG3, ACAT2, CREM, KLRG1, RAB6B, GZMK, SYNGR3, G6PC3, CCL5, LINC00652, DSG2,
CHD3, HMGB3, FTSJ3, TIMP1, OR10H3, SIK1, PART1, HCLS1, C1orf105, CFP, TRPV1, AAK1, EPHB3, DSCAM, MTTP, PURA, FOSL2, NR1H4, PROS1, TBXT, PTPRC, STAB2, DLG4, NRSN2, SLC34A1,
WNT10B, ZFY, CETP, CLEC1B, CYP3A4, LGALS1, UGT2A3, KLK12, PRPH2, FOXN2, PPP1R14D, NPC1L1, GADD45B, SHBG, ASCL3, HECW1, EIF1AY, STAT4, SHFL, CCL25, PASK, CRP, EGF, SLC2A3, RBKS,
COLEC10

Decreased expression (62):
NVL, RPS5, ZDHHC6, GNAT1, SCGB1D2, CEBPE, PTPRS, RCBTB1, DEGS1, CNIH4, KITLG, EIF3F, ALKBH4, GASK1B, WDR26, SAA3P, COG7, GP1BB, KIT, DNALI1, NBR2, SCGB2A2, GRB7, STARD3, ABCD3,
CST6, TWSG1, FFAR3, PSPN, PLCH2, MATN4, TNIP1, JTB, FYCO1, CNPY4, KCNQ1DN, SMIM14, TOE1, MOCS1, SCGB2A1, LOC202181, PRKACG, BEND5, SLC49A3, RACK1, ITGAE, RPL19, ATP6V0D1, CTAGE9, WFDC8,
EGR1, PNMT, KLHL9, SLC18A2, PRPF40A, JPH2, IQCC, MLXIPL, RPS24, PCDHA10, KCNC4, QRSL1
